Organism: Homo sapiens
Source: Enrichr library L1000 Kinase and GPCR Perturbations
Set type: genes differentially expressed after knockdown, knockout, mutation or overexpression of the named gene
Resource: https://clue.io/

Up-regulated or higher (300):
AARSD1 ABCA11P ABCC9 ACACB ACBD3 ACKR5 ACR ACSM1 ADAMTS13 ADAMTSL4 ADAT1 ADISSP ALPK1 AMELY ANGPT2 ANGPTL3 ANKRD53 ANKZF1 AP5S1 APIP APOC1 APOF APOL2 ARFGAP1 ASAH1
ASCL3 ASIC3 ASPHD1 ATP4A B4GALT3 B9D1 BAIAP2L2 BICDL1 BMP3 BPTF BRS3 BTN2A3P C3orf36 CACNB2 CACNG5 CALCR CALML3 CBX4 CCDC69 CCDC85B CCL20 CCNJL CCS CD68 CDC25C
CDC45 CDKL5 CDON CDX4 CEP162 CEP164 CEP250 CHST5 CLUHP3 CMKLR2 CNGB3 COQ4 COX10 CPSF4 CRCP CSH1 CSHL1 CYLC1 CYLC2 CYP2B7P CYP2C8 CYP2U1 DAO DAPP1 DBF4B
DCSTAMP DCX DNAJC4 DNTTIP2 DOHH DRD3 DUSP7 DYRK1A ECEL1 EDDM3B EPHA1 EPS15L1 ERN2 ESRRB FANCA FASN FBXL18 FBXO40 FGF22 FHL5 FLJ20712 FLT1 FOSL1 FSHR FSTL4
FZD9 GAD2 GAPDHS GDF9 GEMIN7 GID8 GML GNAO1 GPR132 GPR21 GPR50 GPR75 GTF2F1 GUF1 GZMM HADH HDAC2 HDDC2 HEY1 HOXB1 HOXD9 IFNA2 IFNA21 IFNA4 IFNA6
IL16 IL19 IL25 IL9R INSRR KATNIP KCNG1 KCNJ10 KCNJ14 KHDRBS2 KIAA0509 KLHL29 KRT1 KRT83 KXD1 L3MBTL1 LLPH LMAN2 LOC100130741 LOC100131825 LOC157627 LOC647070 LOC92249 LONRF3 LPAL2
LRIT1 LUZP4 LYZL6 MAS1 MBL1P MBTPS2 MC5R MEGF6 MFSD11 MKRN3 MMP13 MMP15 MMP27 MPP2 MRPL39 MRPL46 MRPL52 MUC6 MXI1 MYL10 MYL12A NAA40 NDST2 NENF NHEJ1
NKIRAS2 NKX2-5 NOD1 NOL7 NPAP1 NPFF NR5A1 NT5C NUFIP1 OCM2 OGFOD3 OPRK1 OPRM1 OR12D3 OR1D2 OR1E1 OR2C1 OR2F1 OR2W1 OR7C2 P2RX7 P4HB PACC1 PAPPA2 PARD6A
PARVB PAX4 PCDH12 PCDHA10 PCSK1N PDE1C PDK3 PDXDC1 PDYN PECR PMS2P2 PMS2P3 PPP1R13B PPY2P PRDM12 PRL PRMT2IP PRPF31 PRUNE1 PTGS1 PVT1 PYHIN1 RBPJ RETREG2 RGSL1
RLBP1 RNF32 RNF8 RPA4 RPGRIP1 RPL19 RPL21 RPL27 RPL35A RPL4 RPL7 RPS16 RPS8 RRH RRP8 RTL10 RXRG S100A5 SEC14L5 SELL SEZ6L SF3A2 SGSM2 SH3BGR SIGLEC6
SIM2 SIRT6 SLC16A8 SLC1A7 SLC35E1 SLC4A7 SLC8A1 SMAD9 SMIM14 SNRPD3 SOCS7 SPAG11A SPAM1 SPART SRR SRRT ST7 STAB2 STK25 TACR1 TAOK1 TBPL1 THOC6 THPO TLE1
TMEM53 TNFRSF10D TP63 TRAPPC2 TSEN2 TTC12 TTLL5 TUSC3 UBB UGDH UNC5C VPS37A VPS9D1 WDR19 WDR70 WNT1 XDH ZC2HC1C ZNF174 ZNF224 ZNF3 ZNF324 ZNF442 ZNF611 ZNF778

Down-regulated or lower (300):
ABCC4 ACTG2 ACTR2 ADAM10 ADAM9 ADM AFDN AFDN-DT AGL AIFM1 AKAP8 AMIGO2 ANKRD13C-DT ANXA11 APC2 APEX1 APLNR APPL2 ATAD3A ATF5 ATP11B ATP2B1 ATP2C1 AUH AVL9
BICD2 BPNT2 BST1 C1QTNF3 CAPN2 CASS4 CCN1 CCN2 CD177 CD9 CDK14 CDKN2B CEP68 CHTOP CLASP1 CLDN9 CORO1B COTL1 CPS1-IT1 CRABP2 CRYGB CSTA CYCS CYP2A13 CYP2A7P1
CYP4F8 DCBLD2 DCTN2 DDX47 DENND5B DEPDC5 DIPK1A DIS3 DNAH9 DNAJC11 DOCK9 DPY19L4 DUSP14 E4F1 EIF2B1 EMILIN1 ENTPD6 EPB41L2 ERAP1 ESRRA EXTL2 F13B FABP2 FAM110D FAM168A
FAM169A FAM8A1 FBXW4 FCER1A FGF17 FILIP1L FKBP4 FN1 FOSL2 FOXM1 FZR1 GDI2 GFAP GHSR GSTT4 GUK1 H2AX H2BC13 H2BC6 HAT1 HCN4 HEXIM1 HHLA2 HIC1 HIPK3
HMOX2 HNRNPU HOXA7 HOXB3 HSPA4 HTR1F HTR5A IDE IFNA10 IGF2BP2 IGH IL36R JADE2 JAK3 KCNG2 KIAA0586 KIF3A KLHL1 KPNA1 LASP1 LGALS3BP LHB LHX5 LINC01711 LOC100505650
LOC220077 LOC284244 LOC440792 LPCAT3 LRRC19 LRRC75B MAFB MAP7 MARK4 MAT2A MATN2 MAZ MBD3 MEIS3P1 MGLL MGST2 MINDY2 MMP7 MPI MPST MRC2 MRPL13 MTMR8 MTNR1B MXD1
MYO1F MYO5A NAGLU NCKAP1 NDRG3 NDST1 NDUFA13 NDUFA9 NEK7 NKX2-8 NOL4 NSD1 NT5M NXN OBSCN OSGIN1 OXCT1 PANK4 PAQR6 PCNA PCYT1A PDX1 PDZRN4 PEA15 PEX1
PEX19 PHF2 PHLDB1 PHLPP2 PICALM PIGC PIGP PIGV PIP4K2C PITPNA PKD1 PLXNC1 PMP2 POLR3D POM121 POMT1 PPIB PPP4R2 PRCP PRKCA PRKRA PROC PRR13 PTER PTPN12
PTPRK PUS1 PXDN RAB3GAP1 RAB5A RABAC1 RABGGTB RAD51AP1 RARRES2 RBMS2 RBMX2 RBPJL RFTN1 RGCC RHBG RHOF RHOQ RLIG1 RND3 RNF126P1 RNF146 RNF2 ROBO3 RPS6KC1 RRM2
RTEL1 SCGB1D2 SCGB2A1 SCN1B SDC1 SDF4 SEMA3D SEMA3E SENP7 SERPINF2 SETD2 SGCB SHC1 SHOC2 SINHCAF SLC15A2 SLC25A20 SLC38A1 SLC67A2 SLC7A6 SLC9A5 SMAD2 SMAD4 SMYD2 SORBS3
SPI1 SPTAN1 SRRM1 ST8SIA2 STAM2 STARD7 STMN1 STMN3 STX12 SYNC TAGLN TAOK3 TAP2 TBL1Y THADA THOC2 TIMP1 TNFAIP2 TPM1 TPPP TRAF3 TRAM2 TRAP1 TSC1 TTC39A
TTPA TWNK UBE2I UBE3A UBL4A UNC45A USP24 USP32 USP8 VANGL1 WDR44 WDR7 WWC3 XBP1 XPO4 ZBTB39 ZC3H13 ZFAND3 ZFHX4 ZHX3 ZNF204P ZNF253 ZNF668 ZNF702P ZWINT

Set: OXGR1 knockdown 96h HA1E
